Silenced gene: ZNF721
Species: Homo sapiens
Database: CM4AI KOLF21J CRISPRi Gene Perturbation Atlas, Harmonizome

Up-regulated genes (244):
ABRA, ACCSL, ACP4, ADCY4, ADGRG7, ANKH, ANKRD30A, ANKRD53, ANKRD63, ANXA4, ANXA8, APBB1IP, APOBEC3H, APOBEC4, ARMCX5-GPRASP2, ART1, ASB11, ASCL2, ASF1A, ASIC2, B3GNT8, BBS9, BCL2A1, BCO1, BOLL,
C11orf42, C1orf141, C4BPA, C5orf63, CACNB4, CCDC154, CCDC83, CCL5, CCNI2, CD209, CDH17, CEMP1, CFB, CHAD, CHADL, CHCT1, CHIT1, CHRNG, CITED1, CLEC2B, CNOT10, CNTF, COL15A1, COXFA4L2, CPA2,
CPB1, CPHXL2, CRTAP, CTDP1, CXCR6, CYP26C1, CYP2C19, DBH, DHX9, DIRAS2, DRD3, DUSP29, EGR2, ERP44, ESPL1, FAM187B, FAM25A, FAM81B, FBXO38, FBXO47, FGF10, FGF21, FGF7, FOXE3, FOXP3,
FPR3, GALNT7, GAS2L2, GCSAM, GCSAML, GDNF, GKAP1, GLIPR1, GNG8, GNRH2, GOLGA8N, GOLGA8T, GPD1, GPR17, GPR179, GPR22, GPR78, H1-6, H2BW1, H4C14, HAL, HBG2, HEATR9, HES3, HIGD1C,
HNF1A, HOOK3, HPR, HSD11B1, HSPB9, IFIT1B, IFIT3, IGFBP7, IL33, INHBC, INSRR, ISL1, IZUMO4, JSRP1, KCNE4, KIF11, KLHL30, KLHL6, KRCC1, KRT26, LIX1, LRRC3, LTBP2, LY6G5C, LY6L,
LYVE1, MACC1, MAMDC4, MAP3K19, MAPK6, MARCOL, MEIOSIN, MEMO1, METTL24, MGA, MMP3, MSR1, MT1M, MUCL1, N4BP3, NANOG, NDP, NFE2, NFYA, NHERF4, NLRC4, NLRP4, NOX3, NPFFR1, OLFM4,
OLIG3, OOSP3, OR10G3, OR1C1, OR56A3, OR6M1, OR9H1, OTOL1, PADI4, PARP3, PCDHAC1, PEAR1, PF4V1, PIGL, PKDREJ, PLEKHG7, PPP1CA, PROX2, PRR18, PRR22, PSKH2, PSORS1C1, PSPN, PTGER1, PTGFR,
RAD23B, RASSF10, RGS11, RHOH, RIBC1, RIPPLY2, RNF152, RNF222, RORC, RSPO3, S100A1, SAMD11, SAMD12, SAMD8, SAXO4, SCNN1G, SELPLG, SFTA2, SH3TC1, SHE, SHISA3, SLAMF1, SLC22A16, SLC24A2, SLC25A45,
SLC30A7, SLC45A2, SLC9C2, SLITRK1, SMPD1, SPATA31A6, SPATA31C2, SPEGNB, SPI1, SPMIP9, SVOPL, TAF9B, TBC1D9, TBX15, TCF23, TECRL, TEKT5, TFB1M, TLR9, TMEM236, TMEM255A, TMIGD2, TNFSF10, TNNT2, TPBGL,
TPTE2, TRADD, TRIM50, TRIM67, TRPC5OS, TTC9B, UGT2B7, UPP2, UTS2, VEGFA, WFDC6, ZFYVE27, ZNF507, ZNF513, ZNF536, ZNF593OS, ZNF711, ZNF98, ZSCAN29
